UXT
Homo sapiens, Harmonizome dataset CM4AI KOLF21J CRISPRi Gene Perturbation Atlas

ubiquitously-expressed, prefoldin-like chaperone. The protein encoded by this gene functions as a cofactor that modulates androgen receptor-dependent transcription, and also plays a critical role in tumor necrosis factor-induced apoptosis. Expression of this gene may play a role in tumorigenesis. Alternatively spliced transcript variants encoding multiple isoforms have been observed for this gene. [provided by RefSeq, Nov 2011] (NCBI Entrez Gene Database, 8409)

Set type: gene perturbation
Association: gene-gene perturbation associations by differential expression of gene A following perturbation of gene B
Measurement: gene expression by RNA-seq

Increased expression (261):
TPBGL, PLIN4, SLC16A11, TMEM176A, MUC6, FOXA2, PNMA5, CASP4, RASSF10, C8orf48, CDKN2B, FFAR4, CELF3, KLRK1, GNLY, TMPRSS11D, TMPRSS11A, FOXQ1, AGTR1, NOTO, HTR6, SLC6A4, ZNF503, ZSCAN5B, SCGN,
IZUMO3, UCP1, KCNJ8, PAX5, NPIPA8, WNT8A, LRRC63, CRYGA, PRDM16, MYO1A, MRC1, SP9, OIT3, PRR22, NMUR1, TMEM121, CRH, UMODL1, FLI1, ADAD2, SPINT3, SLC23A1, CXCL1, TRPV5, TDRD6,
TDRD1, ZSCAN25, OR1L8, KHDC3L, HES2, SPATA31G1, VN1R1, TRPC7, CXCL13, TMPRSS6, SLC25A2, SRPK3, GC, TSPAN8, LY6K, F5, OSTN, OTOF, HTD2, GATD3, CSNK2A2IP, RBM33-DT, CIMAP1D, FAM246C, ZNF593OS,
H3C13, C20orf204, AKAIN1, EZHIP, CFAP276, CCDC196, SLC22A8, PRDM7, TUBA4B, ZIC4, LRIT3, NPIPB9, LDHAL6B, C3orf80, IL31RA, TUBA3D, C5orf58, DTHD1, PCDHA8, RAB44, SIM2, FBXW12, LEF1, GDF6, FAM131C,
ARHGAP15, SAMD11, TARM1, IL1R1, CELA2A, MYOT, GLP2R, ARHGEF38, SLAMF1, SLC22A10, PNLDC1, COL11A2, SYNE3, BTNL9, ARR3, HHATL, DEFB107B, CLRN1, CXCR5, TBC1D10C, ADAM2, PLET1, TNN, ITGAL, GPR12,
CMTM5, MBOAT4, MAGEA2B, SHOX2, SLC13A1, KCNA6, EDN1, LCT, CLDN34, CSTA, NPFFR1, KCNF1, APOC2, PLCD4, MYH7B, TRIM7, CLEC1A, LY6G6D, NAT2, SERPINB2, CNGB1, TTC22, SLC36A2, CTSS, NT5DC4,
EPHA5, CCDC27, PCDHGA3, BAHCC1, VWA3A, CDK20, TTC16, ASTL, LENEP, PTPN22, CFAP61, GOLGA8R, SMYD1, ACKR3, CLPSL1, KIF4B, IER5L, ECM1, PCDHGA12, TMIGD2, KCNH3, CHAD, AQP1, MAEL, POTEI,
RNF224, AMDHD1, TCF21, OR14A2, ASCL2, AOC1, FAM9B, CYP4A22, NRGN, MAGEB17, STOML3, IFITM10, IRX4, MBLAC1, ADRA1D, JAG2, DAP3, FAM209A, ATXN7, CYP2S1, DPPA2, NACC1, NDUFB2, KLHL36, TNFRSF10B,
SURF6, REXO5, DYNC2H1, NDUFAF6, ZNF395, ZNF322, C1orf159, CALCOCO1, IRX2, UBTD2, SLC26A4, ICAM5, GGNBP2, SYT4, SDR42E2, MS4A4A, CD300A, FAM234A, DUSP10, OPN1SW, CDH15, SUSD2, BAIAP3, CSPG4, ROPN1L,
PROC, ENTPD2, GLRB, USB1, HOMER3, NSUN5, TPST2, ME3, NYNRIN, TXNRD3, NCBP3, EFR3B, METTL16, SYVN1, RNF212, AP5B1, UBALD2, MEGF9, NCMAP, ACER2, CRKL, ALG1L2, HIVEP3, ERO1A, ZRANB3,
ACAD8, ZBTB7A, LTBP1, CCL28, AURKAIP1, THSD7B, RBM4B, FANK1, ARL2BP, FDXACB1, WSB1

Decreased expression (95):
- DNAH12 (dynein axonemal heavy chain 12)
- CATSPERD (catsper channel auxiliary subunit delta)
- AGA-DT (AGA divergent transcript)
- ZNF287 (zinc finger protein 287)
- MSH4 (mutS homolog 4)
- PHKB (phosphorylase kinase regulatory subunit beta)
- SNRK (SNF related kinase)
- RBM12B (RNA binding motif protein 12B)
- PTGER4 (prostaglandin E receptor 4)
- GNGT2 (G protein subunit gamma transducin 2)
- TRDN (triadin)
- DPPA3 (developmental pluripotency associated 3)
- MPL (MPL proto-oncogene, thrombopoietin receptor)
- GYS2 (glycogen synthase 2)
- TP53INP2 (tumor protein p53 inducible nuclear protein 2)
- CYP2C19 (cytochrome P450 family 2 subfamily C member 19)
- ZNF790 (zinc finger protein 790)
- NOL3 (nucleolar protein 3)
- WNT3A (Wnt family member 3A)
- C17orf114 (chromosome 17 open reading frame 114)
- DEUP1 (deuterosome assembly protein 1)
- MATCAP2 (microtubule associated tyrosine carboxypeptidase 2)
- CFAP65 (cilia and flagella associated protein 65)
- LMNTD1 (lamin tail domain containing 1)
- LGSN (lengsin, lens protein with glutamine synthetase domain)
- SCN7A (sodium voltage-gated channel alpha subunit 7)
- DNASE2B (deoxyribonuclease 2 beta)
- CCDC13 (coiled-coil domain containing 13)
- GDA (guanine deaminase)
- NXPH4 (neurexophilin 4)
- ACSM1 (acyl-CoA synthetase medium chain family member 1)
- DGCR6 (DiGeorge syndrome critical region gene 6)
- MOS (MOS proto-oncogene, serine/threonine kinase)
- PIH1D2 (PIH1 domain containing 2)
- ITGA8 (integrin subunit alpha 8)
- CREG2 (cellular repressor of E1A stimulated genes 2)
- PCDHA13 (protocadherin alpha 13)
- ZNF843 (zinc finger protein 843)
- F2RL2 (coagulation factor II thrombin receptor like 2)
- RSPH10B2 (radial spoke head 10 homolog B2)
- VAV1 (vav guanine nucleotide exchange factor 1)
- ANKRD61 (ankyrin repeat domain 61)
- CASS4 (Cas scaffold protein family member 4)
- NGB (neuroglobin)
- SLC52A1 (solute carrier family 52 member 1)
- QRFPR (pyroglutamylated RFamide peptide receptor)
- TRIM69 (tripartite motif containing 69)
- CAPN6 (calpain 6)
- CALM2 (calmodulin 2)
- RBM41 (RNA binding motif protein 41)
- PIERCE2 (piercer of microtubule wall 2)
- TMEM79 (transmembrane protein 79)
- CYP46A1 (cytochrome P450 family 46 subfamily A member 1)
- THOC7 (THO complex subunit 7)
- VASH1 (vasohibin 1)
- LZTS2 (leucine zipper tumor suppressor 2)
- CTNNBIP1 (catenin beta interacting protein 1)
- NSUN3 (NOP2/Sun RNA methyltransferase 3)
- SNAP25 (synaptosome associated protein 25)
- SYNDIG1L (synapse differentiation inducing 1 like)
- AKIRIN1 (akirin 1)
- MAP10 (microtubule associated protein 10)
- LRRK1 (leucine rich repeat kinase 1)
- TCTN3 (tectonic family member 3)
- PRSS3 (serine protease 3)
- CTSV (cathepsin V)
- LPIN1 (lipin 1)
- CNMD (chondromodulin)
- CENPS (centromere protein S)
- SLC66A2 (solute carrier family 66 member 2)
- ZNF44 (zinc finger protein 44)
- RMI1 (RecQ mediated genome instability 1)
- PIK3CD (phosphatidylinositol-4,5-bisphosphate 3-kinase catalytic subunit delta)
- MRPL22 (mitochondrial ribosomal protein L22)
- POLD3 (DNA polymerase delta 3, accessory subunit)
- ROR1 (ROR family WNT receptor 1)
- SLMAP (sarcolemma associated protein)
- GANAB (glucosidase II alpha subunit)
- B3GAT3 (beta-1,3-glucuronyltransferase 3)
- SPDYE16 (speedy/RINGO cell cycle regulator family member E16)
- VEGFB (vascular endothelial growth factor B)
- GNMT (glycine N-methyltransferase)
- C20orf203 (chromosome 20 open reading frame 203)
- FA2H (fatty acid 2-hydroxylase)
- UXT (ubiquitously expressed prefoldin like chaperone)
- PLAC9 (placenta associated 9)
- CNP (2',3'-cyclic nucleotide 3' phosphodiesterase)
- IARS1 (isoleucyl-tRNA synthetase 1)
- IBA57 (iron-sulfur cluster assembly factor IBA57)
- NICOL1 (NELL2 interacting cell ontogeny regulator 1)
- GPANK1 (G-patch domain and ankyrin repeats 1)
- OSGEP (O-sialoglycoprotein endopeptidase)
- PPIL1 (peptidylprolyl isomerase like 1)
- SGCZ (sarcoglycan zeta)
- NSF (N-ethylmaleimide sensitive factor, vesicle fusing ATPase)
